Organism: Homo sapiens
Source: BioGRID ORCS (part 1 of 3)
Library: GECKO v2 (CRISPRn, knockout, Cas9)
Format: Pool, positive and negative selection
Genes scored: 11780
Analysis: MAGeCK-MLE
Hit criterion: Score.2 (FDR) < 0.05
Study: Gobbi G (2019), PMID 31406246

Hits (11755):
H2AC19, SCO2, 10638, KRTAP2-2, FAU, ELP1, HEMK2, MIR4516, NAA25, MRPL3, TMA16, DDX1, SINHCAF, PKMYT1, VCP, GINS2, MRPL41, EWSR1, TRERF1, EIF3M, POLR3E, BUD31, FNTA, MIR548I3, UXT,
TBC1D3H, MEN1, MED14, DYNLL1, CDS2, SF3A2, DHX9, QARS1, RTRAF, MFN2, PUM3, ADAT3, PTGES3L-AARSD1, POLE2, CSTF3, EIF3J, SVOPL, MED8, MTG2, AKAP3, DNAJA3, BRF1, PRPF38B, NCAPG2, RAD51D,
EIF2B2, ITGAL, SHQ1, PLK4, SNRNP35, MRPS18C, TPX2, POLR3H, PTPMT1, TP53RK, FURIN, CCDC47, PSTK, RPS16, GRPEL1, CENPM, H1-3, GFM1, SNRNP48, PACSIN2, RPUSD4, RPL4, NPTX1, EIF2D, HUS1,
CSTF1, RIMBP3C, SF3B5, ANKRD20A3P, TEDC2, DPH6, RBM39, TEAD1, VPS13D, CDC26, TRIM37, TAF11, SOD1, ZCCHC10, PSMD6, SMC5, ELF3, FUT6, DDX18, SRBD1, LAMTOR3, WAC, PIGW, FTMT, HSPE1-MOB4,
YME1L1, MRPL57, PGAM1, CAPZB, RHEB, HNRNPU, WDR74, CUL1, DDX56, NHLRC4, MRPL48, HSPA13, HEY2, PSMD3, LHX1, TBC1D16, DUS2, ANKLE2, SET, TRA2B, RSPO4, XPO5, PPP1R8, AIRIM, RPL38,
MRPL12, RPN1, GALNT15, PRR5-ARHGAP8, DYRK1A, XRCC2, COPS4, TIMM29, MIR4662B, ELP6, GTF2A2, EXOSC2, UBE2I, TAPT1, PPAN, PDCD4, NARS2, MYO18A, TRAPPC3, MAPRE1, SPATA31D4, NPM1, ATAD3A, HCLS1, KMT2A,
LIMS4, MECR, LZTS2, RBM17, VEZT, RNMT, NOP9, GATC, KRTAP4-6, CLCF1, CTSH, FBXL19, RFT1, KATNB1, PCDHA9, PSMG2, CINP, ZBTB24, GAPDH, NDUFAB1, EED, ALG9, MIR6804, MIOS, SLURP1,
SRP14, BOP1, SBNO1, WDR43, CLDN22, TPT1, EXOSC6, SKA2, GTF3A, DCPS, MRPS10, VTI1B, WDR83, RRP12, GTF2E2, SLC7A6OS, DDX39B, PRPF8, AXDND1, TDP2, ATP2A3, MIR6511B2, NUP62, CNTNAP3, MCM2,
TSR3, CTU1, NOL4L, SRSF10, RPL12, RPS28, WIZ, KDM6B, VAX2, RABEP2, MIR6848, UTP15, SOD2, VPS11, CSAD, SEMA6B, RBMY1J, PSMB3, HERC1, NUP88, PRAMEF15, SYT15, BPIFC, MIR378A, FARSB,
MIR2054, FAM187B, RABGGTA, VPS45, UQCRC2, POP4, NANOS1, NOL12, SLF2, CTU2, KRT16, TEFM, ANXA8L1, ATP5PD, GTF2H3, ADGRG1, NUP153, MAP3K14, KRT18, ZSWIM8, MIR199A1, ARIH1, AFMID, ATP10A, PSMA3,
FASTKD5, LUC7L3, PGAP2, OR13G1, KNL1, VHL, FAM91A1, NUBP2, MIR6782, PSMA4, GINS1, TUT1, RPL27A, ERI2, MRPL50, PELO, TSFM, ELOB, NCF4, PDE4DIP, LCK, TRMT10C, BAZ2B, KIF6, UBE2D3,
BCL2L2, ETF1, NELFB, UTP14A, C17orf100, CRYGA, ANAPC11, ANAPC4, VSX2, PPP1R12C, RPL7L1, SNTG2, CHMP7, AKAP8, RC3H1, GATAD2A, EIF2B3, TRIM49B, MIR297, URGCP-MRPS24, SAT2, GTPBP10, TRMT6, NOX1, HECTD1,
LYRM4, TRNT1, MPDU1, R3HCC1, FGFR1OP2, ITGA3, SRD5A1, TRPV6, TGIF2-RAB5IF, AUNIP, GART, SIGLEC11, SOX9, LYPD4, PRPH, POLR2C, UROD, CSRNP1, SPC25, MIR527, SCN1B, ITGAV, ZNF225, PCDHA11, ILF3,
PCDHA4, WARS2, ZNF580, FXN, MYO10, EEF2, MIR103B1, SLC39A6, PARS2, MIR6783, RPSA, CCT8, JPH1, SEC14L5, ZBTB17, SLC1A4, CXCR5, SETD1A, ADAM8, NCAPH2, TOMM20, NIT2, JDP2, PAICS, CDK12,
LONP1, PSMC5, PPP2R1A, MIR4426, TBC1D10B, STX2, CACNG5, KRTAP2-4, SCARF1, ARHGAP11A, NELFA, PPME1, ELP2, CALN1, MIR7108, PKLR, FXYD7, MRPS6, CCSER2, MIR3652, POLD1, TMEM130, METTL1, WDR18, WDR4,
DBR1, GTF3C6, PRPF38A, RPL14, TKT, MLST8, PAPPA2, DCLRE1B, IKBKE, SH3KBP1, TRAPPC8, KNCN, MIR6891, SCIN, UBR4, HDAC6, TARS2, RAB17, RTEL1, SELP, CERS2, SNN, PDCL3, PPIL4, NSMCE1,
FRG1, EARS2, NOC2L, NCAPG, PPY, CNMD, TOMM40, EIF3E, PDCD2L, COL5A1, XRCC3, WDR44, ALDOA, B3GNT9, GDPD5, DLGAP2, HAUS7, TUFM, CKAP5, EIF3H, MIP, PPP4C, PPFIBP1, VIRMA, SDCBP2,
MRPL47, ART1, EML2-AS1, ICE2, ZYX, PIK3CA, TROAP, MIR4432, RAD23B, STT3A, SLC39A2, OPLAH, CR1L, NCBP3, INTS7, MMD, MED21, CYB5R4, PSMD8, TNFRSF10D, NDC1, BCAS2, EXOSC10, TIRAP, CDK9,
NR2C2AP, CENPU, COPS2, MYH9, ARHGAP33, BAHD1, NBR1, TMCO6, HCN1, XRCC6, CPSF2, ADCY3, SLC44A3, MIR4442, TNPO1, TBX4, TADA1, AFG3L2, G6PC3, DIS3, FUT7, NUF2, NEU4, DDX46, OR5AN1,
CRIP3, NKTR, COTL1, ACTR6, SULT6B1, SLC31A1, KRTAP29-1, DLX2, SNRNP70, MDK, RET, NOP10, OR4C13, EIF6, TMOD4, RGS21, INTS8, SSBP2, CDCA8, PDE4A, CLEC10A, PLPP2, AMBN, CTCF, ELOVL7,
CASP2, MRPS7, SELPLG, FMNL3, ZNF112, SPINK14, OR9I1, NR1H2, TRPM4, HTRA2, TTC23, PCK2, QRSL1, TCAP, ENDOV, CRYBA2, MIR671, TMEM244, KIF16B, CCNL1, EIF5A, MRPL55, SLC12A4, WBP4, MAPKAPK2,
VASH1, CLDN18, MTFP1, HDHD3, HYOU1, MGRN1, SMC4, EIF1AD, CDC16, RPN2, ERGIC3, PRSS57, YARS2, SEC13, MIEF2, FOXRED1, GATD1, TSPYL1, SLCO4A1, MRPL18, PPA2, DCTN3, DPP7, TAMM41, MYL2,
CCT4, CES5A, LHX3, OMP, CPSF4, THUMPD2, NCOR1, RCC1, OR4F29, CHCHD6, MANF, SMARCB1, ASB16, CILP, MAT2A, HMGB4, ZNF264, MRPL53, LARP4, VWCE, TRIM65, ARHGAP42, IFFO1, DHX37, NDUFB5,
SF3B3, ATP5MF-PTCD1, OR51G1, NDUFB11, CAPN3, FERMT2, DHX33, SAE1, STAP2, RPH3AL, PI16, MRPS34, FUT5, PCBP2, DUXA, CSNK1D, MIR6893, MIR181C, RECQL4, HEXIM2, SPCS3, SPCS1, TMEM209, TAF15, PKN2,
TMEM39B, PEBP4, EVX1, SUSD3, CEP97, PET117, HNRNPUL2, COG1, CER1, CCR1, TAF5, NME3, SRXN1, THOC7, TBC1D29P, GPR78, OR5T3, ZNF575, DNAJB8, PNPLA5, SLC6A16, EDF1, HAUS2, POLR2J, CHST3,
IMPDH2, FGF1, MIR6815, GABPB1, TM2D1, GDI2, SMC3, DOLK, KLK11, CDY1B, SMCP, DEK, KRT25, CPOX, BRD3, IL3, MICAL1, CCP110, NDUFC2-KCTD14, TIGD2, MAG, NASP, MIR3907, MIR548A1, MIR4267,
KDM4A, TTYH1, CIP2A, SLC28A1, INTS9, DTYMK, DDX59, THAP8, DNAJC19, KRTAP4-4, RFPL2, MIR6887, CASP8AP2, RTCB, GRIK3, PSME3, VCY, ACO2, YBEY, GNG13, KRT17, NUP43, POLR2H, ATP5F1A, SUDS3,
ITPKB, NYNRIN, SLC25A30, RNF111, NCLN, TNRC6A, ALG2, CDC6, SMNDC1, ESYT3, FOXJ3, PHLDB2, RRP15, HMBS, MARS2, CCDC97, USB1, OSR1, ALAS2, RAB11FIP3, OR5A1, ZBTB3, AGPAT5, MIS18BP1, HUWE1,
GSTK1, TIMP4, UBE3B, HYPK, RARS2, RABL2A, ANOS1, TRRAP, INA, FADS6, SDHD, TGFBR2, KLHL36, RANGAP1, STX4, MIR4283-2, TEX30, PSMG4, KIR2DL4, KIAA1217, CRYL1, DHRS13, CYP26B1, RBFA, GGN,
UBB, TSPAN11, NDUFA1, ATP8A1, MEF2D, SERPINH1, EHBP1L1, LINGO1, ZNF624, DENND1B, CCDC62, SETD1B, NFS1, DDX5, AMY1B, HAUS1, CGB7, TRAPPC11, PAXBP1, EIF2B5, PTPN13, DUSP21, NDUFV2, CENPL, PIK3R4,
CDK11A, RPS13, ZNF329, MAPK7, CCR10, SRP72, ENGASE, TPSD1, XDH, ZBTB14, TMEM190, DHFR, AGRP, PAX9, RPE, ELAC2, NKX6-3, GPHB5, MICOS10, ZZZ3, MIR4290, TRIM63, SMC6, COQ2, PPP2R5E,
KRT13, RAB10, KRTAP9-9, KANSL1, LSR, ATP6V1H, FAM221B, POU2AF1, SRRM5, HPS3, C7orf33, APCDD1, PIGS, ARHGAP18, ACP4, CCNDBP1, SEC24A, CNPY4, MIR6795, UBIAD1, BRD9, SCG2, FUOM, RIOK2, LIPE,
LETM1, CACYBP, CMTM7, CLPTM1, MIR6165, MRM2, TTC27, MEPCE, SMARCA5, TOMM70, AXL, TGFBR1, ACAA2, NT5DC2, HSD11B2, DOCK5, MYO1A, TLCD3A, PABIR1, MIR5193, ATF5, DDX47, CDC123, TMCO5A, LLGL1,
ERBB3, CCL1, RSPH3, MRPS12, PGGT1B, GSX2, USP43, ZNF407, POLG2, RPS23, MIR1228, FKBPL, GTF3C4, CBLL2, CFAP298, TMEM107, FTCD, HAS3, UBE2N, NUCLEOLIN, ZNF626, NGDN, UBN2, RNF212, DLG5,
ERCC3, HSFX2, ZNF514, POLRMT, PTPN23, APOA1, MUC5B, TUBGCP3, ZC3H8, HACL2, MARK3, ZNF107, CCDC106, CASTOR3P, UBE2M, TAF6, SNX8, KCNS2, PICK1, UBE2W, HDGFL2, KIAA0513, MARK1, NFATC2IP, STAT6,
SPOP, CETN1, CFAP53, SLC29A3, BDP1, ZNF839, CCDC59, MIR549A, MIR3943, SNUPN, EIF4G2, TPPP3, MC5R, MANBA, GTF3C5, SMTN, NFE2L3, MIR6813, COLEC12, SNTG1, RGR, NRSN1, GRM7, CSK, NOL9,
TRMT10A, MTRNR2L2, UCK1, WDR87, HS3ST5, ZNF19, COQ6, PSMB2, NPR1, SLIT2, PTPA, SEC61B, WTAP, KLHL20, MCTP1, TSPAN16, THRSP, KISS1, POLR1C, SARS2, FADS1, CHPT1, TARP, ISY1, TAF6L,
CD5L, B3GLCT, PNO1, CPA3, GTPBP6_X, MROH2B, ARSG, MIR637, OR2T2, CELA1, RGS7, SLC22A10, GAD2, SNU13, SH3TC1, VMA22, AARS2, FLJ25363, ARMC10, FBXW2, SCAMP5, PRKAG2, FKBP10, TENM4, PDPR,
TTC19, CD200R1L, DYSF, SPATC1L, PCDHGA7, MRPS35, LAMB2, DHX16, PGLYRP4, CFDP1, MCM4, ZNF560, NTNG1, EXOSC1, ZNF649, SMURF1, PIH1D1, LARS2, GID8, MYBBP1A, GLE1, TPM2, AP3B2, NEB, COQ3,
PAK1IP1, KLHL3, DISC1, STRN, STK32A, KRT10-AS1, NR1H3, SCCPDH, ACTC1, NPVF, CWC25, TPRA1, UBE2J2, DARS2, SPMIP9, CACNA2D1, OGFOD3, SPAG4, CNNM4, RGS6, PREX1, PFDN6, PNKP, FOXK2, MIR4679-1,
YEATS2, ZNF274, ADISSP, TPM4, COG3, CST1, MIR4734, EXOC1, IMP4, BANF1, LIN7A, AHCTF1, DUSP26, PPP3CB, BRICD5, MIR130B, F10, ORC3, CLEC4D, NIM1K, CALD1, MIR4638, ELMO2, MRPS18A, GLO1,
H3C8, PEX39, GREM2, AKAP13, TAF10, TAS2R41, SNRPA, LIG1, EZH1, ADTRP, LCP1, DEFB4A, HSBP1, MTRFR, SEPTIN14, PCDHGA2, UBE3D, SCG5, OR11H4, ANAPC2, GEMIN7, PCDHGA8, PRR22, MIR6791, LARP1,
MIR3620, TMEM74B, TNKS, SIGIRR, SRP54, RBM22, MFAP4, PRAMEF1, GRIK5, SLC4A2, CIAO2B, TLN1, DDX17, PPWD1, CES4A, ING3, SLC2A5, PEBP1, ANKRD13B, RNF168, CD244, ANKRD7, CBX7, NR1D1, SMPDL3A,
MEF2C, POLR1H, IGBP1, TOMM20L, HNF1B, DNMT3B, GSTT2B, SLC19A4P, MIR7111, RTN4RL2, KDM6A, EXOSC4, DSP, KCNK13, RPL3, HACL1, DIDO1, GRIN3B, SHC4, LMAN1L, ZNF518A, MRPL46, OPHN1, TSR1, IARS2,
ZC3HAV1L, PREB, PIGL, RPL19, GNG11, MGAT4B, MRPS14, MIR6844, MIR4637, CMTM3, CHEK1, MIR4646, WDR46, PMAIP1, CACNG8, PATL1, GPN3, PABPC1, ADO, DUSP19, LINC01587, POLR1B, SERPINA7, SPTLC1, LYPD3,
DCAF1, KIAA2012, PSMA5, OR4K15, POTEI, XKR6, THG1L, BLTP2, TMEM202, NAGS, XPA, CKMT1A, PDLIM7, CCDC92, DHPS, HDHD2, INPP5F, ANKRD13D, MTFR1, POSTN, MRPL4, MATK, RIPK4, UMODL1, SARS1,
MIR6800, AIFM1, TBP, ILK, CCNC, LIN52, EDRF1, EXOSC8, GAS7, MIR4503, BLVRA, BRD8, ACTL9, NDUFS3, IDH3A, UROS, RRP8, SERPINB2, SPP2, SLX9, TPI1, WDR93, RASAL3, CARNS1, MIR562,
LHX5, GNA12, PIK3R6, CKS1B, HNRNPK, EMID1, PPP4R2, MRPS5, NIN, MTERF3, NPPC, ACTG1, AP3M2, ARPC5L, SLC68A1, RTN4RL1, ZSCAN4, YJEFN3, FUBP1, GLIPR1, CBY2, NAV2, HCRTR1, SUCLG1, TRIM43,
FLCN, NXPH3, PSG1, DNAAF10, SLC5A11, F2RL3, MIR1231, TMEM54, PLEKHG4, OBI1, TP53AIP1, CIITA, MYLK3, SP1, AJM1, LCE1F, MRPL49, UBA1, SSBP3, SH3RF2, TRMT1, ACSF2, GAK, TBC1D25, DYNLT1,
DEF6, CENPV, ZC3H4, AQP11, COXFA4L2, POLA1, ZNF414, CERT1, CDC45, BIK, WNK4, LCN2, COA1, MIR4437, FUT1, RNF38, AATF, ADCY9, ANKRD27, FBLN5, KCNN1, CLUL1, BHLHE41, DOLPP1, PPCS,
RPL36AL, LMNB1, NSL1, PPAT, SUMO3, HNRNPH1, ASIC1, AHI1, GPR101, NDUFA13, KDM2A, KRTAP10-11, ANKRD54, TOP1, TSGA10, DNAJC27, MIR6763, SNRNP40, KCNF1, HEATR6, SLC25A11, SLC6A18, P3H1, MIR3119-1, IL1RN,
MYBL1, DNAAF3, SLC25A38, GATA4, DHX15, CFC1B, PPIF, CENPW, POP1, MIR1185-2, PAFAH1B1, GNAL, SF3B4, GRSF1, OR7C2, NHLH2, TAF7, CIAO3, APOLD1, HNRNPA1, MYH2, RAB24, MYO1G, SLC36A1, MRPS30,
ZNF425, ZNF417, FAM53B, VTI1A, NRBP1, LRRC37B, DPY19L3, ZNF493, MGAT1, H2BC21, CCDC88B, LENEP, CCDC9, POLR2F, KIF14, ARL2, PRSS22, TMEM178A, MIR384, MCM3, PRAC1, TIMM50, OR4M2, JMJD8, KRTAP10-12,
LRSAM1, FLT4, HDAC7, APLNR, PSD4, MIR4726, TSN, EAF2, SSX4B, NAPA, TRIAP1, CPSF3, TPGS1, ACTR8, MIR4509-2, PRLH, CTNS, JAG2, PLCB2, SIAH1, CACNG4, CLNS1A, INO80C, UBA3, WDR55,
POU6F1, BRI3, IFNA5, FAM120C, REX1BD, RAB23, TEKT2, PIP5KL1, MRPL58, OR4B1, CTDP1, EIF2A, MIR193A, AP3M1, FARS2, FAM181A, IL22, SPTBN4, PTX4, IKBKG, OOSP2, IDI1, COX19, MIR4322, ARHGAP1,
FATE1, RAD50, MYPN, MBTPS1, SACK1D, SYNGR3, CYFIP1, VEZF1, TXNL4A, ZFAND2A, HSPA2, KIF1A, MTNR1B, RNF144B, TSEN54, RIPOR3, PHF21B, MIR5699, CYLC1, PTH2, NPFF, DNAJB12, LMO4, AP2A2, TMEM11,
IL6R, CALHM2, SEPHS2, OCIAD1, ACTR1A, TXNDC9, MAGEA9B, HNRNPL, GCKR, RBX1, IGFLR1, CYTH3, ANG, PQBP1, MIR564, DEFB132, SLC39A11, PML, DLX1, MTIF2, KDR, CMTR1, UBE3A, LINC01465, HSPD1,
DUS1L, CALML5, ZNF776, TIMM8A, MIR4295, GRAP, MT1G, PLEKHD1, LINC01565, MIR1289-1, SOST, MIR4733, NDUFA6, CCAR1, POLR3C, DIMT1, SLC25A16, C1QL2, CHAF1B, MIR626, CHID1, VGF, PPP3CC, EIF4A1, SLC25A6_X,
H2AC8, SCGB1C2, TRIM60, RHOT2, C16orf78, CTBS, CLMB, PRRG4, PSMD11, FOXA1, FOXC2, SYT9, PRC1, KIF13A, RAB14, PTGIS, FAM204A, FOXD2, TMEM232, TRAP1, EOLA1, PLCL1, DSCC1, KIF2C, IRS1,
MIR449B, ZNF627, OXCT2, NDUFB9, MAPRE3, FNDC10, FERRY3, ALG1, MSI1, SSUH2, B3GNT5, ADRA1D, PAX1, ZNF800, RENBP, MIR6127, ALG5, CRACR2A, DDX3X, HNRNPLL, PPM1G, TAF1C, NSMCE4A, EEF1AKMT3, ADAR,
RNASEH2A, HSCB, FDPS, DHX36, BAZ2A, COX14, PDCD2, MIR6880, PPP1R21, AFF3, ADM5, TNFRSF21, RPP21, HAS2, ZBED4, SLC16A14, TBXAS1, PRRC2B, ELOVL2, ITM2A, RAB3C, ZDHHC22, INTS4, TRMT5, MIR921,
CPVL, CCNA2, PYROXD2, H2AC17, ATG12, ATP6V0D2, ZGLP1, LTK, YLPM1, NEDD1, MT1B, ZNF433, KRTAP20-2, ANGPTL7, PROKR2, ERCC2, BRPF1, EXOSC7, MIR3145, ADD2, UBAP2, TOP3A, ATP5PB, XKRY, ANK1,
NMRAL1, INMT, MIR3174, OR4E2, ZFP14, HYAL3, SPATS2, TRIM59, ANKMY1, ACY3, IL5RA, SMAD3, DUOXA1, ACKR1, RBBP6, MRPL39, TAGLN3, EFNA3, TNFRSF18, PCED1B, KDSR, TPH1, CYB561, SMARCAL1, PXDN,
RUSC1, C6orf15, DUSP4, HRC, CA13, EFCAB3, HINT2, MAPK1IP1L, MIR6742, TFCP2L1, MLH1, DOC2A, IGDCC4, CIDEB, ETV1, CLDN9, PAX3, SIGLEC5, SPAG1, CCDC7, YARS1, BHLHA15, COX7C, RGS9BP, HHEX,
NAIP, MIR4279, MRPL40, PEX26, HSBP1L1, SF3B6, NYAP1, SARNP, MIR34B, IL13RA2, ILF2, MIR4521, ARFRP1, KIAA1586, ACACA, TSPY8, CSNK1A1, EIF2S3, TAF1D, ASCL4, TTI2, NAV1, MIR4436A, PLEKHA8, FAM186A,
SPEF1, OTX2, MROH7, LRRC24, USP17L13, DNAJC24, IGSF1, MTRNR2L10, OR52H1, GPN2, SURF6, EPHA1, CA8, PRCD, ACBD6, DGCR8, LAX1, GDF3, WDR76, PRIM2, BMP6, RRP9, ZNF282, RNF4, TMEM38A,
ST8SIA1, PLSCR4, MTOR, PDCD11, CD2AP, FRG2, MIR3914-2, GINS3, ARPC3, YJU2, RBM8A, PPP2R3C, TMEM245, PCARE, OR51B6, HIP1R, SART1, OR2L2, ABCD1, MCRIP2, KIF20A, BCAS4, LRPPRC, OR6B1, MED19,
ADAMTSL3, OSGIN2, ATP5MJ, HIGD2A, YY1, FAM217B, PRPF6, MIR6881, MYO7A, MIR521-1, KIR2DL1, TDP1, ZNF160, FRAT2, STMN3, ADAMTSL2, CPED1, PIANP, COL1A1, STX6, TSKU, GPS1, FGFR3, ZNF600, CHMP4A,
ARRB1, ZIM3, DOHH, CDH20, FZD10, MIR410, KCTD15, ATP6V0B, C5orf22, PITPNM3, LGALS9, SLC39A3, CRYBB3, PHYH, ZWILCH, NAPB, TMED4, DNAJC8, LTA4H, NECTIN2, PSMA8, SLC25A35, VSIG10, PDHA1, CHTF8,
LORICRIN, STAG2, EPS8L3, GCK, MBTPS2, HSD17B6, FERMT1, POLD2, TUT7, MIR4690, SLC38A3, FAM117B, CLEC4E, ZPR1, RNF103-CHMP3, KLHL35, MYNN, LRRC38, SCN1A, TMEM68, CST5, C7orf25, IFT88, SFXN4, TPO,
ALLC, ABTB3, FRMPD1, FAM124A, OSCAR, MASP1, SPNS1, UQCR11, KIF21A, TXK, SSRP1, SLC25A3, ZNF442, TLX2, KLHL31, LYST, MICU2, SGCG, CALHM5, ZNF324, ZNF157, DNAI1, MAL, PHF8, BFSP1,
CAVIN4, GUCY2C, SMIM22, GCSAML, C1orf21, JPT1, ACTR5, SLCO4C1, FAM117A, MGP, AK3, CMTM8, TMEM100, DLX6, ITGB1BP1, FAM76B, NT5M, PORCN, CCDC102B, EPO, GAS1, GRIN2C, TBX19, PGAM2, UBOX5,
GREM1, EFCAB13, PCIF1, MIR6072, FITM1, GDI1, FAM50B, CBLIF, RAD9A, ALS2, MIR3185, ARHGAP32, MIR4485, HPR, TRIM58, CRELD2, IL15RA, C1QTNF1, ZNF516, POLR2E, TTC28, LINC02897, CABP2, MIR6876, FRMD4A,
STN1, TSSK6, TLX3, ZPBP2, TRPV2, MIR524, MARCHF11, NIT1, MIR4495, MISP, TIMP1, ANKRD18A, PTPN11, FZD1, SHROOM2, ZNF749, SDHB, NOSIP, MCM5, KRABD5, DXO, DDX6, ARHGEF10, SPIN1, OR2W3,
CALML4, COPS3, HOXC6, PRDX5, GSDMC, LCE6A, PBDC1, SLX1A, NLRC5, AGAP5, IFT70B, TRIM5, MTRNR2L5, HS3ST3A1, HGS, KLK6, MIR639, HGD, SYNPO, MIR499A, OR8D1, ZNF607, DYNC1I2, OIP5, GLP2R,
VAMP8, CELSR1, NPLOC4, E2F4, SLC4A10, KIF5B, CFAP61, TFAP4, HIF3A, ESPNL, SNX18, PIP5K1C, CPEB1, MIR148A, MTHFD1, PHF2, AVPR2, ATXN10, OTOG, RRM2B, NAE1, KDM5D, GP5, MIR4330, YKT6,
NAT8, RAI14, FCHSD1, MRPL45, SLC7A5, KRT35, SSH1, NOP14, RABIF, ESR1, 100500840, CROT, MRPL23, ATOH1, STAC2, CAP2, ZNF557, SEC22C, MIR6868, SLAMF6, MARCKS, CISH, MIR1266, GLB1, MIR5192,
ATXN2L, RALGPS1, SCGB1D2, MRPS22, CUL9, MAP2, ERH, JADE1, NFYA, CERCAM, NREP, OR6A2, PDZD4, PHLPP2, SIGLECL1, MIR1203, HCN4, OSBPL9, SLC6A8, ZNF775, NPC2, REN, IL27RA, DNLZ, ALG13,
HSD11B1L, LMAN2, PPOX, KIF18B, UBE2B, TICRR, LRRN4CL, LYZL1, UQCR10, OR10G3, ZNF410, ABCA9, PCF11, TUBA3C, MAGT1, COL17A1, RACK1, MRPS18B, EFHD1, ZNF221, HMGA2, SLC8B1, TMEM40, HTT, SPINK5,
EOLA2, MIR6767, LYAR, EEF1E1, MIR2682, CD177, SYT3, MCRIP1, CDHR5, QTRT2, AHCY, NOL11, LY6G6F, MTRNR2L7, RNF41, MIR153-2, ZNF20, SH3PXD2B, TVP23A, USP25, ULK2, CTSV, SAP18, KRT19, RAD18,
ACSL3, OR51G2, MIR1302-8, POU4F3, KHDRBS2, PAK4, RAB4A, UBALD1, WASHC3, TMEM150C, CHGA, SURF1, SNX29, TLCD5, MRPS2, IL16, HTR7, ZNF99, RSPRY1, WDR33, AACS, ZSCAN32, PKNOX1, ORC1, MIR5706,
BIN1, EBF4, CDK5RAP2, MPC1L, PRRT2, UTP20, KCNJ5, DNAJC16, FAM174A, MIR934, OR7A5, THAP12, GPT2, WDR3, RIPPLY1, TRUB1, BRMS1, HSPA12B, RTN4IP1, WDR82, NUP85, ZNF8, TREM2, TXNDC8, MIR4251,
MIR1265, GALNT13, SOX17, SMC1A, FLT3LG, POLG, RELL2, CLDN3, SNRNP200, PSMA7, PTPN3, CNGA4, MAP1S, GDPGP1, FBXL18, MYT1, TAF12, MIRLET7I, ATP5F1E, OR52K1, C1orf53, MDC1, IBTK, PRPF39, TNFRSF25,
CBARP, ETHE1, BBS10, EIF1AX, PPRC1, HSD17B10, MIR4526, CHST6, IER2, IHO1, TNFAIP2, ARFIP1, MVB12B, GABRG2, ORC5, CFAP126, TGFB3, PDZD7, RNF141, PTCD2, OSBPL2, TPPP2, ZNF483, ZNF500, TOR2A,
JRKL, CBX1, DNAJC3, METTL26, ABCE1, NEFH, OOEP, ZNF213, NKD1, MIR939, MIR6890, MIR802, POLR1G, MIR4262, SMIM17, XRCC4, TP53BP2, ZNF860, YWHAH, OR2T4, ZNF726, LSM14B, MIR3153, ZNF784, TMED8,
FOLR1, CD69, TRIML1, S100A7, MAPK8IP2, IFNL1, SZT2, PLPPR3, RNF126, CCL19, VKORC1L1, CD300LF, GPR35, CALCA, KRTAP9-4, CHST4, HSF4, GNLY, TOR1B, GLI2, DAP, NDUFS8, PRPF31, FYB1, MATCAP2,
PYGO1, LCE1A, CAST, UBL5, NFU1, MIR378I, SRARP, EML3, SAP25, PFN2, ZC3H11A, GNG12, ADAM21, RAPGEF2, CLN6, C5orf34, SLC8A2, ABHD4, ACTR3, SOX10, BCL7A, EEFSEC, ONECUT2, NLRP12, AKAP5,
BLTP3A, PLCD4, RCL1, RNF17, MMP15, NUBP1, KIF2A, TNRC6C, POLR2L, NSRP1, ZNF174, NOLC1, SLC4A11, DSG3, SYCE3, MMRN1, KRTAP10-5, MIR125A, MIR6502, RCC1L, SIK2, GPD1, TEX44, SPRY4, CITED4,
ADAM11, TMEM127, JKAMP, JMJD6, TALDO1, TRAF3, DICER1, TAS2R8, DENND4B, MINDY4, COX15, NCBP2, PSMD5, HSD17B4, SIRPB1, ATP6V1E2, CREB1, CORO2B, MIR127, TAS2R50, PRSS3, OR6C4, DIO1, ARSF, CLN8,
ATRN, SPIC, HOXC4, HAT1, ARID4B, ZNF254, GAREM2, PCNT, KRTAP9-2, OR6X1, CACTIN, ZNF28, CFAP57, MED18, MIR520B, FAM131A, OR10H4, CIMIP2B, NPR2, MIR22, PHF20, DENND1A, CCN4, NPIPA5, OARD1,
SAXO6, DCT, CD300LD-AS1, IPO9, RAB25, MSANTD3, MIR1250, GAGE12H, PLB1, WRAP53, DDAH2, KCNJ1, NALCN, CBLB, SPOUT1, ASAP3, NDNF, CHMP2A, KRTAP19-7, PCDHGA12, TRIM32, CCPG1, DNM2, OXA1L, RPL13A,
THAP11, BEND4, VN1R1, GJA5, KCNE3, TMEM223, TIMM13, MRPL13, TADA3, PDCD1, MIR6516, PRKCD, KRT40, LSM5, TGFBR3, PHF5A, MIR128-2, ERAL1, SAV1, ALG14, BANK1, CFAP418, CEBPZ, MIR6503, MYH13,
ZNF662, MOB3A, IFNA6, IQCF3, CNRIP1, MTA1, EZH2, KLHDC7B, UQCRC1, UBR3, DYRK3, CDK10, VSTM2L, GRK6, OR4M1, FREM2, CD28, TUBB2A, ZMYM6, GPRC5D, ADAD2, MTREX, HPGD, MIR1261, UNC45A,
CASKIN2, ZNF648, MIR296, SPHKAP, CPEB2, LRG1, CTAGE4, LY6G5B, ZSCAN29, BEGAIN, HCAR1, REG3A, RNF113A, RASL11B, POTEH, TOE1, ARVCF, ZBTB7B, KEAP1, UBE2V1, CATIP, SCAF4, USP22, MID1, COX8C,
TUBA3D, NCOA6, CLRN3, TTC17, CRYGC, MIR6089, RAD51AP2, OR4D1, CLDN14, BCL6B, ZNF555, OR4C11, ESRRB, RMP64, PILRA, C11orf96, KCNA1, TMEM176B, ANAPC5, PUSL1, PAGE2, SNX24, CTSO, NFIX, MRPS25,
UBXN2B, METTL15, SDE2, DUSP14, CST3, FBXL5, SLC14A2, JUN, CAPG, TOR1AIP1, SSB, EHBP1, IL17B, HELLS, MIR6748, FNDC9, NFKBIL1, ELK3, FRG2B, ZNF793, FGF7, RHOJ, NTN1, MED13, SLC34A3,
PCYT1B, LRRC34, ARHGAP27, P4HTM, CHRNA5, CREB3L2, MT2A, PAK2, TMEM196, RBM44, GRHL2, NAT14, PAK5, MARCHF7, ABHD17C, HMMR, CMTM1, PLCL2, OR2C3, AFDN, POFUT2, SPINK1, GSK3A, FKRP, ZNF587B,
XIRP2, DLX4, SYNM, DUSP6, H1-7, SPRY3_X, MCMBP, POMT2, ATP2A2, EGLN3, NBPF9, ANKRD16, OR4D10, HSPB2, RPTOR, ELAPOR1, KAT7, CA6, PTCHD1, YAE1, SAG, MNAT1, RNF10, LASP1, SPTLC2,
DOCK10, CIRSR, PCID2, RAB8A, POLR3K, LZTR1, KRTAP5-10, PIPOX, DAGLA, ZC4H2, MIR548L, CFAP141, KPTN, COX7A2, MAFA, PRICKLE1, TENT2, GIMAP5, CNTNAP3B, RIMS3, GSTZ1, PPP3R1, MIR552, RHOG, MIR4706,
ANKRD23, NUSAP1, CFD, INSR, AKR1E2, GIMAP4, FAM25C, LUC7L, LNP1, EPHX3, UGT2B7, LOC158434, RASD1, PABPC1L2A, TNFRSF14, IL2RA, PKD1L3, XRCC5, RBM19, H3C7, FANCA, CHMP1A, MYL7, TNNC1, PSMD4,
SIL1, MIR1914, UBE2E3, C14orf119, IFT43, LRRC8D, EIF4EBP1, TMED5, DNAJC11, NDUFAF3, ANLN, TSLIG3B, VGLL2, KHDRBS3, MIR4308, EPHX2, SLC30A7, SBSN, BPI, LYNX1, GDF11, CHST11, PLA2G4C, LHX2, KDM2B,
H2AX, NPY2R, R3HDM4, RGS9, PYCARD, CSTB, C2orf42, RAF1, ANXA2R, RWDD2B, TRIM6-TRIM34, RNF6, SUN3, CYB5D2, CENPI, LRRC3, ZNF155, ERLIN2, LYPD5, CYP26A1, SQSTM1, PROKR1, UPF1, SLC25A26, GCC1,
CPT2, TRIM44, MEGF10, PSMA1, PPP1R11, HCK, FBXL7, ZNF578, LRRC2, PFAS, MARCHF5, PRKAB2, SLC25A47, MEIS2, ZNF136, MIR3186, ERLN, MIR936, PRRC2C, USF1, LNX1, PHF11, MYADML2, RPAP1, DIRAS1,
EDAR, SNX21, TMEM120A, NUDCD1, KRTCAP2, PLA2G4D, NOP2, EFTUD2, SLC6A1, KMT2C, UBXN2A, C5, TMSB4X, CACNB3, RASSF1, SRP68, PCDHGB2, POLR3F, RHOXF2, OR2A4, NDUFA3, SPAG5, PNISR, ZBED3, ZNF829,
ANTXR1, CSNK1G3, IL37, GRINA, LSM11, GATB, OR5K3, DBP, ACTRT1, FAM180A, NOVA2, MIR6849, BOLA1, GARIN1A, MIR520D, RLN3, GMPS, CELF4, GALT, CAPZA2, MIR520A, FGFR4, ZNF559-ZNF177, SKP1, LIAS,
TAX1BP3, SIPA1L1, ZBTB34, CPNE9, MEST, TK2, CXorf58, KITLG, AMER3, LINC03042, DCTN5, MIA2, SPATA6, RAB20, TRIP4, ARCN1, ITM2C, MED9, C20orf141, XYLB, WTIP, DUSP10, ADAM12, DCUN1D1, PPP1R3B,
WAPL, ARMC7, ZNF827, EMX1, IL17D, PCSK4, ZNF212, TRAF7, PLA2G5, MAU2, SLN, MIR3686, EMC2, CUL3, MIR6785, LINGO4, ASCC3, PAN3, SOX18, PIWIL2, DHX58, KCNG2, CBLN1, COMMD2, NUP210,
INPPL1, DUT, THAP1, VPS35L, USP37, OR2M2, DZIP3, MACF1, IRF2, MPP2, MXRA7, ADH6, WDR83OS, RADIL, FHL1, ANKS4B, NR1H4, ALDH2, SNX32, CIROZ, PCSK2, MIR6074, SPEN, DYNC1LI1, RPP40,
MYL12B, PCLAF, NNAT, DEPTOR, ACKR4, ARMS2, CACNA1I, AQP7, CLDN12, TMEM106A, RTKN, MICA, TRAPPC5, LARP4B, RABL6, FASTKD2, AFG2B, XPOT, ZNF311, SLC38A2, KCNAB2, CXCR3, TAF5L, RRP36, NSG2,
TMA7, MIR5092, GALNT8, NEURL4, RBM23, DCTN6, STAMBPL1, SIAE, KRTAP4-1, MAP3K2, MAFG, SNX11, ANXA13, JOSD2, UBTD1, WEE2, PSME1, LRRD1, FPGS, DTL, SLC12A7, CAMK2G, PCDHB8, SEC14L1, EDDM3B,
SMU1, NPEPPS, ABHD15, METTL21A, LSM6, CFAP90, CREB3L1, TLK1, TARBP1, CRIPTO, FBXO34, LTBP2, TMEM126B, BRINP1, TGM1, SHISA8, PIM3, ZNF805, LGI2, HNRNPM, PPP1R37, CEMIP2, ITGB4, CD160, CCDC117,
MIR3667, MIR125B2, BLOC1S2, PPP1R13L, NSFL1C, GP1BA, ZIC3, CCDC39, COG8, COX7B, MIR3681, RBSN, MNMIP1, CSNK2B, APIP, MIR4778, ZNF777, COL1A2, CHRNB3, CWH43, ZNF343, UBE2G2, SPRY2, BCL2L11, IKZF1,
POLR1E, MIR4664, KLRC3, FAM90A1, NRXN3, PIK3C3, GTPBP8, MIR1180, CD1D, GRHPR, KCNJ9, SPINT3, SIRT7, ZNF35, FGF17, SLC20A1, RTL9, SLC26A2, EEF2KMT, ACP3, KANSL2, CTSL, ST3GAL2, GNAT2, MIR3180-5,
ARMC3, PRICKLE3, CNOT9, MIR579, EYA2, UBE2Q2, ZCCHC2, NPS, CLDN19, CRYGD, C11orf40, SLC22A25, GPR158, MIPEP, CT55, MAK, OR2V2, ZNF771, CCL21, GJC1, HTR2C, ITGA4, PTPN5, INTS6, BRAT1,
FADS2, BTBD6, FAM47A, DNAJC2, MIR769, TEDC1, PGM3, DMAC1, CD4, MBD3L4, CAPN14, CERS3, FANCB, DRGX, RXRA, CAPN7, ARHGAP6, GDPD4, ACBD7, TMC4, C1QBP, ZNF337, MUC6, ALDH3B1, MIR634,
MIR3178, SMARCC1, MAPKAP1, DEPP1, PPP1CA, TPTE, GPR153, CCDC91, SLC38A10, FCN1, RHOU, NDUFB10, STK33, FABP2, SACM1L, DCST2, KIF2B, OR56A1, MIR25, ANO6, CCDC110, FAM53A, LHFPL4, COX18, CPA4,
ITIH6, ZBTB8B, CCDC134, MIR367, POLR2G, MCRS1, SATB2, DMAP1, H1-5, OR2B3, BAGE2, PCDHB4, KBTBD12, H2AJ, RSRP1, MIR153-1, BPIFB4, ARHGAP11B, PAFAH2, ATP9A, CACNA1C, PRR7, TPSG1, GPR150, TMEM235,
TEAD3, ERBB4, WDR19, NDST3, MIR4769, ADRM1, NET1, GARIN3, TAF1B, FAM78B, NRIP1, MYH14, PRUNE1, SENP1, GANAB, ATP13A1, CARHSP1, WDR12, MIR7976, MRPL51, PLD3, MOGS, TOX4, RAX2, CASR,
MESP2, EPHA4, BNIP3, ABHD6, WFIKKN1, ZNF622, CHST13, MRAS, PSTPIP2, RPL26, LINC02915, HOXB5, HCFC1, ANP32B, AP1B1, LCE3A, REXO2, CPSF4L, MIR8084, TSPAN15, KLF16, MAP2K6, NCMAP, PHF20L1, ARSJ,
MIB1, GFI1, MMGT1, CALU, BCL2A1, MIR6886, ELOA3BP, RANBP10, BRD1, PKIA, MIR8071-1, DCTPP1, CUTA, ACAP2, PHPT1, MTUS1, FOXD4L1, MTERF4, LIPT2, C2orf72, MGA, MIR494, RIMKLB, TECPR1, GABPA,
IFITM2, C2orf66, OPRM1, TNFSF15, HOXC10, MTRNR2L6, MIR1302-4, CTDSP1, SLC25A53, VLDLR, AGTR1, OR52E6, CCNE2, DEF8, RGS3, CRCP, MIR4464, PRM3, PRMT1, C18orf54, WDR26, ANXA6, SUSD2, MTM1, TECTB,
HPCAL4, SPATA31F1, ASNSD1, CCNH, MYC, SLC35A5, PSME3IP1, LSM7, STRADA, KRT24, MIR8077, C4orf17, SEC62, STMP1, TTL, FANCC, HMGN1, ST6GALNAC1, FGD5, LRPAP1, TMEM239, FREM3, PTPN1, RPL31, JMJD1C,
VXN, TRIM64, PDE6A, SPEM2, CDC42BPA, GABARAP, LSM14A, NCOR2, HS1BP3, MTRF1L, RIMS1, APOH, SERBP1, SLC25A18, MIR6722, CCS, IFT122, LENG8, BLM, MIR3182, TMEM95, PLK3, COASY, SALL1, USP10,
TDRD5, LINC03034, ANAPC7, CAVIN2, MAGOH, GRAMD1C, LINC02881, LMTK3, ZNF184, CCDC188, TMEM14B, SULT2A1, TEX26, ARHGEF25, NLRP1, DDB1, HEATR1, MGAM, MIR1199, PRSS23, PCSK6, LPCAT3, CCDC12, C1QL4, ALX4,
MBD3, CRISPLD2, PSD, ACYP2, FOXB1, PDE6G, CLEC16A, MIR518C, GLMN, CIAPIN1, PPP1R3F, STT3B, GFRA4, MS4A8, CKMT1B, MED27, PMF1-BGLAP, DBN1, CELF5, GUCA2A, ERG28, SEMA4D, TMC8, GSC, HOGA1,
INSYN2A, TCIRG1, NUDT9, CAPN15, ZSWIM4, GMDS, TMEM192, PTMA, DEFB124, TXNRD1, BAD, RSL1D1, TAPBP, CFAP65, SIMC1, SPCS2, TRUB2, ENAH, G6PC1, ATP5F1D, RSPH6A, STAP1, EEF2K, REXO5, SEM1,
BCS1L, REXO4, TSGA13, DNMT3A, MIR8070, SLC18A3, ZNF233, IQCF5, DNAJB6, OR6N2, TLCD3B, SLC26A1, RNASE13, EIF3I, RWDD4, HNRNPUL1, TGFB1, RGS14, LRRC23, IMMP2L, TMEM134, SFRP5, KLHL30, NUBPL, AGAP1,
NRIP2, KDM3B, AIPL1, APBB1, C19orf44, HDAC3, PATJ, OR1N2, SPMIP7, ZNF561-AS1, USP28, TTC16, RSPH1, ASXL1, RIIAD1, APCDD1L, NR2F1, CRLF3, ATP1A3, ATP11A, DNMT1, MIR6080, CIAO1, MOK, PTTG1,
GABPB2, FOS, ZNF45, CRCT1, PIGM, CHRFAM7A, TBC1D3, SUPV3L1, MLH3, LRRC4, RARRES2, SREBF2, CEP290, GIMAP6, PHF10, DMRTB1, TNKS2, AGAP2, PDXDC1, CTAG2, MIR1281, DDIAS, SLC38A9, SLC66A1LP, CDK8,
NOP56, BORCS7, RTN1, MUC17, ITPK1, CABLES1, IKBKB, WNT1, COPS7A, MIR4749, USP6NL, MAPK1, RTN3, KCNE1, RIPK1, RAB4B, MMP14, MRRF, GALNT10, ZPBP, PRNP, CA3, PRKACA, MIR661, ARF1,
MED26, KCTD18, ANKRD13C, AVPI1, PEX5, EHD4, OR10J1, AMELY, GLI4, MIR5195, VMA12, MIR320C2, MIR346, AASDHPPT, NAA38, H2BC14, MBIP, MYO7B, DRP2, CDC50B, BCDIN3D, PADI3, SDHAF3, XPO4, PPP6C,
UTP6, MIR4633, C1D, MIR6889, EID1, USP26, MIR2110, ATP4A, SLC7A1, ACSBG2, OR10H1, PHETA2, PTRHD1, DCAF13, ALKBH3, VCAN, RNF31, HELZ, NAA50, MIR4775, MXRA8, GJD3, CASC3, SLC25A51, TLX1NB,
ARID3A, CYP27B1, TIMD4, LILRB2, MBD6, SI, OR5T2, UBTF, TMEM177, RPS24, TIMM44, CDPF1, TTLL6, WASL, FOXL2, TASOR2, PDXP, CAPN11, ENTREP1, LIMK1, DEFB107A, DNAL1, PAGR1, VPS29, LCTL,
DTWD2, A1CF, ERF, PHACTR3, GPR161, EPB41L1, MT3, CYB5B, KAT6A, NAA15, GJC3, DDIT3, LRCH1, ATG9A, METAP1, GRIA1, SIX2, NFIB, MCHR1, ZBTB35, RAPGEF6, PITX2, QTGAL, SATL1, YBX1,
CLEC12A, RAE1, LRRC4B, UQCRHL, LCE1D, LRRC14B, SPRED2, RPS6KA6, SLC35G3, OR7D4, MED17, HDGFL3, OR5L1, IL26, RNPC3, TNS3, IL9, DPP10, MIR135A2, FXYD1, FGF18, MIF, DCAF7, KCNH3, KCNQ4,
IFNL4, CLEC14A, RORB, FFAR4, FAM178B, IL11, STRIP2, CCDC198, NUFIP2, MIR6799, UPK3BL1, NXT2, RPS6KA4, ABCF2, MIR125B1, ACY1, DGAT2, CNOT3, RABGEF1, MIR142, SLC39A1, TAF9, CCDC166, DTD1, MIR518F,
SFXN1, XRCC1, GPR37, SETMAR, STIM1, MIR218-1, WDR36, LIN37, OR6C2, MIR3141, ADAMTS4, RAD9B, ALS2CL, C4orf33, TTC7B, PRICKLE4, MPDZ, ANGPTL6, HS6ST2, CFAP184, STAT5A, KRT6C, PDE12, EEF1AKMT2, LCE1C,
PRR32, JCAD, SPMAP2, PMFBP1, TGS1, SUPT5H, DCTN2, MIR3677, SLC35E1, FABP1, ENPP4, MTMR10, PPFIA3, LSM10, CCL24, SLAMF9, LDHB, LINC02901, CD300LD, ABCC9, MAVS, MIR128-1, SRCAP, PXYLP1, DEFA4,
RIF1, NOTCH3, TMEM26, TWIST1, ZNF234, MIR6744, CEP350, DEPDC1, GSTA4, KIAA0825, CSDE1, DCAF12, GZMM, WDR45, APOC2, MIR4722, CARM1, MAN2B2, NGRN, MIR3132, VSIG4, ZMYM1, PODXL2, TANGO6, HEMGN,
MTX3, CADM2, ALKAL2, GPR151, PIK3CB, GPR82, EID2B, TRANK1, ZNF707, EIF4H, KPNA4, SBF2, FGD2, MATR3, GAS2L3, VENTX, NPTXR, SAXO4, NIPSNAP3B, SHISA9, ZNF679, KCNH5, CEP78, UNC119B, MUC20,
CTF1, ACTN1, TYMP, TRABD, FOSB, CEP44, KRT82, PRKCH, MIR640, IL17RB, ECI2, SMAD7, STOX1, CHRNA2, LSG1, CCL25, MIR4256, MAPK13, DNTTIP1, USE1, HOXB2, EIF4E, IRF7, FAM228A, NDE1,
TPM3, MIR6819, SFT2D1, PCDHGA1, CRHR1, OR52W1, NAA30, ITIH1, HAMP, OR4A47, PIM1, SIM2, SAMD15, ZNF471, ENTREP2, TENT5C, CECR2, PROM1, PIEZO1, CEP57, CCDC112, PGLYRP2, TRO, OR8G2P, TEX13C,
PHF12, BRAP, INO80, NCKAP5, ECD, ARHGDIG, GCHFR, PRDM16, MTHFD2, CTNNA2, GFOD1, AARD, PINX1, ZNF77, EXOC8, ZNF567, RPL35, STXBP1, MRPL17, ABHD14B, IRX2-DT, CLPP, CGREF1, CHRM5, SYNCRIP,
TFAM, HSPA9, FOXI3, NDUFA10, ZNF70, ATXN3L, PSMB1, TOM1L2, RGS2, MIR629, ODR4, KCNA4, MRGPRG, PAF1, CASP8, RANBP3, CALB1, METTL14, NEMF, ZGRF1, PTPRB, THSD7A, CHRNA7, C2CD4D, CHPF2,
TMEM164, IFITM3, PNPLA8, MDFI, MIR320D1, ZDHHC13, INSRR, HLA-F, ADRB1, MIR600, TEKT3, DDX10, ZNF146, AKR1C3, ANAPC10, CSNK2A1, ENPEP, FOXA3, ISX, GGA3, SEPTIN11, C1QTNF9B, SMCO4, MIR6808, ACKR3,
LCN9, HAUS8, LCN10, ANKIB1, RBM28, UBASH3B, VANGL1, CDT1, ZNF564, CDRT15L2, CNNM1, EP400, CLEC3A, OVOL3, TNR, NVL, LDLRAD4, MIR5701-1, MIR1249, CYP4F3, COPE, ME3, SV2A, GRK1, CREB3L3,
FAIM2, MRPL2, MIR7843, NEUROD2, EIF4ENIF1, TBCK, CMKLR1, FSTL5, MSTO1, RBFOX3, PPP2R5C, AMER2, LRRC75B, TNFRSF13B, MIR642A, PATE3, MIR532, FGFBP2, CBX6, MRGPRD, MIR6083, ZNF250, HIPK2, VPREB3, MMP7,
JARID2, WIPI1, ARMCX3, CHMP4B, DZANK1, YIPF4, NUP210L, SEPTIN6, XTBD1, MIR718, OR52E8, NOX3, NUDT5, FNDC8, MIR3156-1, PLXNA2, KLC1, CRB3, KRT4, MAPK3, ZNF280B, MRPL35, SLC1A3, AKR1C4, OTOS,
MIR4259, LIPN, NAA20, CXCR2, ZFHX2, MIR6718, ICMT, PSG11, ICAM1, TMEM9B, OR7E85BP, ZNF326, MIR5089, RHOXF2B, MROH9, VPS33A, CTPS1, RAP1GAP2, ADCK2, MIR4723, GRM3, LCN1, NAB1, DMRT1, MIR4498,
ARGLU1, EVI5, UNC119, POMP, RPL39L, MIR5189, SLITRK3, HSD3B1, RNF220, KIR2DL3, ZNF709, FABP12, SKIC3, FGF10, PSMC6, FGF20, MIR3122, MIR1294, FLNC, RNASEK, MARVELD2, KLHL23, WDR11, OIT3, SEPTIN5,
DEFB115, SRPRB, LY96, FMR1NB, CDC50A, ATP6V1G3, CCNK, OR2T12, RRBP1, HIRA, PLEKHB1, GFER, CFAP251, ITGAX, SH3RF3, MIR140, DEFB121, CNN2, TSSC4, ZFR, H4C14, PLD2, VWC2, UBE4B, VWA5B2,
MIR770, SGPP2, TIAM2, NONO, MIR4273, TENM3, RRP7A, MSANTD2, DPM1, INTS13, MIR26A2, BTNL3, MIR6750, OR1S1, MIR6824, MIR6878, MIR219B, MEI1, PLGRKT, ATP13A4, MIR609, PER3, MIR6131, TMEM74, HSPA1L,
MIR378F, MIR3646, MIR4490, MIR3621, MIR4639, MIR4515, MIR200A, CARTPT, MIR4666A, MIR4514, MIR5704, MIR1226, MIR99B, MIR3183, MIR940, MIR4506, MIR3158-1, MIR4663, MIR3912, MIR557, MIR887, MIR588, MIR4453, MIR1229, MIR451A,
MIR4318, MIR3910-1, MIR6895, MIR4800, MIR4472-1, MIR4470, MIR548AE1, MIR3689D2, MIR4681, MIR4752, MIRLET7G, MIR6751, MIR23C, MIR1272, MIR4500, MIR10B, MIR598, MIR4776-1, MIR5698, MIR362, MIR7849, MIR544B, MIR892A, MIR4519, MIR3140,
MIR664A, MIR377, MIR581, MIR2114, MIR1282, MIR339, MIR31, MIR647, MIR4691, MIR7855, MIR4713, MIR4732, MIR4299, MIR4677, SHISA6, ZNF106, SGSM3, IGFBP7, GCNT7, PRAMEF5, AKR7A2, LHFPL1, RBMXL1, SF3B2, PHTF2,
ZDHHC9, MIR568, MIR4736, MIR7973-1, STAT2, ARAF, MIR3616, LAMP2, MIR572, LINC02843, CXCL9, SP140L, MIR6511A4, TMTC1, KLHL13, MIR4422, GPR135, SLFN12, PITPNA, EPB41L5, TMEM41A, MS4A10, GRAMD1B, MRPL38, FOXN1,
RANBP6, MIR548K, MIR4512, ZNF674, DRD1, ZC3H13, MIR3064, FANCD2OS, KATNAL1, ACTL7B, OR56A4, SH2D4A, AK2, USP44, MIR922, C9orf72, APOBEC3D, COX16, HIF1AN, SPACA7, MIR323B, MIR3690, ARPC1A, DMBT1, RYK,
CACNA1B, SLC22A23, PRAMEF13, CYTL1, MIR1178, B4GALT2, GPLD1, RBPJL, MMP16, CAGE1, C4B_2, MIR3189, EPHB2, MIR6838, OPCML, VSNL1, PLXNB3, MIR6084, METTL6, TRMT11, GNAI1, GSC2, G3BP2, FRAS1, DIXDC1,
MIR3651, GSTO1, BCL2L15, RPL3L, FFAR2, MIR3138, ATP1B1, GINM1, TRNAU1AP, DCDC1, MIR3913-1, MIR190A, PCBP3, ATP13A3, HRCT1, TJP3, ZNF597, PPP3R2, CYS1, TNN, OR6K2, KMT5B, RTBDN, SRRM2, VANGL2

Screen: Cell-essential genes and growth restrictive genes in A-549
KO of genes with a negative score results in depletion, while a positive score indicated enrichment
Cells: A-549 (Non-Small Cell Lung Adenocarcinoma Cell Line)
Setup: Timecourse, 14 Days
Phenotype: cell proliferation
